Organism: Rattus norvegicus
Source: Enrichr library DrugMatrix
Set type: genes differentially expressed in rat or human cells and tissues after a compound
Resource: https://ntp.niehs.nih.gov/drugmatrix/

Up-regulated or higher (337):
Eif2s1 Rnf181 Tacr1 Mbl1 Cept1 Atg12 Rhoa Pmpca Cox7a2l RGD1564906 Rbp1 Glyatl2 Fahd2a Serpina3c Gstt3 Arf4 F10 Enpep Rdh7 Ppp1r3c Ece1 Gtf2h5 Wdr11 Pecr Cr1l
Ugt2b15 Vdac2 Rpl32 Fetub Tstd3 Tmem256 Ttc19 Rps6 Zfp354a Mrps23 Il1rap Cfap20 Rps20 Slc2a9 Isca2 Cd302 Cdv3l1 Zfp110 Ankrd13c Cltc Dmgdh Atp5pb Bud31 Rnase4 Mrps30
C4bpb Hsd17b6 Snrnp27 Gck Tmed7 Apoe Retsat Pah Mrps33 Rps17 Pccb Prdx4 Sult1a1 Acaa1b Plpbp Acsl4 Hadh Vdac3 Rab17 Selenow CES5 Calm2 Dars1 Reep6 Tsc22d3
Tspan12 Nnt Ndfip1 Rtcb Chmp5 Pum3 Tent2 Pnp Btbd1 Ubl3 Mmp2 Sar1b Vmp1 Txn1 Mrpl28 Clk4 Selenof Tbce Akr1c14 Tmem218 Cp Hprt1 Alkbh3 Ahcy Nedd8
Ftcd Akr1d1 Glod5 Nptxr Tfrc Klc4 C1h11orf58 Unc50 Psma6 Acadm Fbxw5 Mrpl18 Qprt Slco1a1 Parp16 Yipf5 Mfn2 Arl6ip5 Trappc12 Tbca Rcl1 Mtx2 Cdk11bl1 Acox1 Chchd3
Emc3 Ctsl Rheb Inhbe Babam2 Uqcrc2 Cops4 Uqcrh Tfam Sult1e1 Abcb6 Pyroxd2 Lyplal1 Rpl10a Adora3 Foxa1 Hmgn1 Cyp3a18 Gucy1b2 Sypl1 Pgam1 Timm8a1 Cyp1a2 Adi1 Rpsa
Sf3b2 Ephx2 Aadac Bpnt1 Ltap1 Hspe1 Timm13 Popdc2 Osbpl9 Serpina10 Pdcd2 C17h6orf62-ps1 Eif4a1 Ctsf Atp5f1a RGD1565889 Hp Ppp1cb Cyp7a1 Pold4 Clpx Slc37a4 Rbm8a Timm10 Herpud1
Bag3 Cpt1a Ivns1abp Canx Stat3 Kdelr2 Arl6 Spcs3 Naxd As3mt Maob Rbm18 Tmem150a Washc3 Erlin1 Mdh1 Cth Psmc2 G3bp2 Eif3h Mgmt Dstn Auh Mat1a Egfr
Insig2 Hmga2 Mtarc2 Sec23b Pnpt1 Stt3b Pdia3 Cul3 Apcs Fgf9 Aldh3a2 Psma5 Pcca Urod Lmbrd1 Gnmt Nqo1 Cbfb Rps8 Havcr1 Mapk6 Tmed9 Hnrnpk Sod1 Atraid
Ca5a Rps19 Ppcs Ndufv2 Sorbs1 Fbp1 Hacl1 Echdc2 Ube2b Slco2b1 Selenop Acp2 Selenoh Rbm39 Tmem14c Cyp2f4 Retreg1 Sec22b Pbld1 Cert1 Cdc50a Serbp1 Vangl1 Rpl12 Itpa
Cyp2c22 Cycs Mrpl15 Hadhb Sec11a Smim7 Kgd4 Rpl23 Glul Cxcl1 Pacc1 Shmt2 Anp32a Tcp1 LOC494529 Polg2 Snrpel1 Phb2 Fez2 C17h7orf25 SULT1C1 Churc1 Thnsl2 Prodh1 Selenoi
Mtss1 Prelid1 Usp18 Gc Cdh1 Sulf2 Pgrmc1 Dnajc15 Sult2a1 Atp1b1 Uso1 C18h18orf32 Asgr1 Nr1h4 Spp2 Bet1 Pdcd6ip Grpel1 Nupr1 Atp5po Pon2 Trim5 Rida Nr1i2 Cyp2a2
Cmbl Ptcd3 Rsl1d1 Gpcpd1 Txnip Xpo1 Coq3 Uox Ythdf3 Cox7b Pgk1 C5h1orf50 C5l1 Sult1b1 Hspa5 Eif5b-ps1 Rps3a Tgoln2 Pitpnb Nifk Map2k5 Crem Hnrnpm Decr1 Ptpn21
Zfp260 Rbis Tmed2 Ldhal1 Nlgn2 Abcb11 Wtap Snx5 Brox Dpyd Atp5mc3 Sephs2

Down-regulated or lower (263):
Sdhb, Pklr, Hal, Serpina3m, Aox1, Fads1, Acox2, Sdf2l1, Nr0b2, Pgap6, Ugp2, Eef2, Ibsp, Etf1, Bach1, Papss2, Itih3, Trappc1, RGD1565157, Tsku, Uqcc2, Serpind1, Abhd14b, Slc27a2, Lcat,
Msrb1, Wbp2, Mrps5, Akr7a3, Fmo1, Anapc11, Azgp1, Atp6v1f, Vegfa, Masp2, Swi5, Pxmp2, Mag, Bsg, Tmem50a, Fgb, Fabp1, Proc, Cisd1, Tmem97, Amacr, Pabir1, Kmt2b, Farsb, Psmc4,
Scp2, Myadm, Tram1, Ndufs2, Atp5mc2, LOC100910973, Psmd3, Trir, Tat, Rpl39, Gnpnat1, Cyp2c11, Furin, Cuta, Slc22a18, Ldha, C9, Agt, Comtd1, Ppp1ca, Dhrs1, Ypel3, Ca3, Degs1, Trim28,
Ninj1, Sars1, Mgst1, Slc10a1, Plg, Myh9, Orm1, Oxa1l, Gsta2, Cdc42, Lman1, Mpc1, Hhex, Fabp7, Pon1, Tst, Grhpr, Cideb, Smad5, G0s2, Csad, Psmd4, Mvk, Acp3, Tubb4b,
Slc66a2, Gclm, Echs1, Serping1, Eci3, Micos10, Creg1, Slc22a1, Ak3, Ttn, Stmp1, Carhsp1, Lamp2, Depp1, Etfb, Kcna2, Rexo2, Prkd3, Tmem176a, Gys2, Copz1, Gadd45gip1, Cpn1, Baat, Ctdsp1,
Crym, Hspa8, Erp29, Khk, Cela1, F5, Lamtor2, Eef1b2, Hpn, Atp5f1d, Katnbl1, Dcxr, Cd74, Pttg1ip, Cpb2, Fbxo9, Rai14, Lrp1, Cops9, Slpi, Usp5, Cavin3, Plbd2, Tmem53, G6pc1,
Rarres2, Slc25a30, Psme4, Psmb3, Ssr2, Cox5a, Rps10, Clp1, Ppm1a, Serpina3n, Ddc, Smpd1, Pc, Sigmar1, Stbd1, Polr2i, Lhpp, Nsdhl, Prdx1, Pole4, Cyb5a, Atp5mc1, Rps11, Ang, Cfl1,
Hao2, Rpl6, Tpt1, Tpsb2, Mvd, Manf, Nrep, Mif, Cxxc5, Pmvk, HSD3B, Ndufs7, Rnf10, Lamtor1, Psme1, C1qb, Bri3, Anapc5, Asic3, Apoc1, Prph, Atp6v0b, Dnajc3, Ncln, Cyp2c6,
Pck1, Gamt, Akr1a1, Cyp51, Pemt, Cbs, Rpl29, Vps29, Alb, Col18a1, Slc19a2, Ebp, RT1-Da, Tmem205, Dio1, Clu, Tmbim6, Gch1, Mtarc1, Zfp36l1, Macrod1, Abcc6, Sert1, Vtn, Tars1,
Hcfc1r1, RGD1561181, Slc6a13, Smim14, Adh1c, Mbd3, Ube2z, Mtch2, Acads, Prodh2, Gstm1, Gsta3, Gbe1, Dpys, Nit1, Snx3, Pgls, Fads2, Rps15, Cyp2e1, Npc2, Sparc, Cyp4f6, Trap1, Osgin1, Hsd17b2,
Stard10, Apoa5, Cstb, Urah, Ephx1, Sumo3, Pts, Fth1, Ndufb8, Sc5d, Apoa1, Psmb4

Gene list: Choline Chloride-2550 mg/kg in Water-Rat-Liver-0.25d
